Gene list: ISO-1
Species: Homo sapiens
Database: Enrichr library Proteomics Drug Atlas 2023
Set type: proteins whose abundance changes after treatment with a compound
Resource: https://www.nature.com/articles/s41587-022-01539-0

Up-regulated or higher (145):
EIF2B4 ZMYND19 ATF6 MACF1 PPP1R14C PITX1 TIAM2 CNTNAP1 HDAC7 DERPC ZNF624 ZRSR2 ACIN1 FRMD6 ZC3H14 ZFP36 CBLC SATB1 SH3D19 SLC16A6 ZGRF1 CTSL LAMA1 TADA2A RNASEH2C
LRRCC1 ITFG2 RAB19 CENPL ZNF200 NF1 BORCS5 CNST ANKRD13D RELT COP1 PHC1 PSMB9 HGH1 ROR1 ATXN2 TNS2 SYTL3 DCAF5 IFIH1 TMEM248 TTC38 DCAF4 RBMS2 ADSS1
ARMC7 PRSS8 FBXL14 TRPM7 GPBP1 NLRP1 TSTD1 SEZ6L2 IRX4 DNPH1 GABPB2 ZNF397 RNF19A SLC43A3 SGK3 KAT5 CACNA2D2 CRCP CDC42EP1 LRRC58 FN1 ALDH1L2 ZSWIM7 JMJD8 AHI1
PLEKHG3 TAF1B TBPL2 SLC35B1 ZDHHC2 SH2B3 GEMIN7 CENPK MYT1L ZNF428 ENO1 ESCO1 JAK2 TUBD1 ADCY9 ZNF430 WEE1 NKAPD1 ASTE1 HSBP1 CTNND2 MYH13 PCGF1 VCF1 KLHL23
POLE4 TMEM131L PIM1 MTHFD2L WHAMM ENTPD7 EZH1 BBS10 CORO2A CYBRD1 HYLS1 TMEM160 ZNF451 EPS8L1 SLC6A17 CRBN CYP2U1 TNK2 LSM5 ATXN7L3 SYNE1 ARHGEF39 AOC1 MRPL50 ICOSLG
EEF1A1 DOLPP1 FBXO5 ZNF100 NKX2-8 HRH1 DNAH12 GATA6 TFAP4 JOSD1 RCAN3 PITX2 FGFBP1 ARG2 MVK PRMT6 AXIN1 GRB7 SLC39A8 DUSP5

Down-regulated or lower (147):
ADGRV1 ALPK3 ANTXR1 ARHGEF4 ARL6IP6 ARSK ATP5PF ATP6V1F ATXN1L BAG4 BANF1 BBS9 CBY1 CCDC150 CDA CDC26 CDKN1A CDPF1 CENPT CFAP410 CLIC3 CLN3 CRISPLD2 CYP1A1 DCUN1D4
DDTL DEF8 DGAT1 DNASE2 DYNLT3 ELOC EMC10 EPB41L1 EPB41L5 ERH FAT3 FCHO1 FKBP1A FMNL1 FOXJ2 GANC GGACT GLMP GNAI2 GON7 GPRASP2 GSTA1 HBA1 HFE HMGB2
IFIT1 IFITM3 KIAA1958 KIZ KLC1 LANCL3 LMBRD1 LRRC8B LTBP1 MAP2K5 MAPK8 MAPKBP1 MBOAT2 MCOLN2 MED26 MGST3 MIB2 MIGA2 MSLN MSX1 MTPN MYBPC1 MYZAP NDFIP2 NEIL1
NEU3 NFKBIE NFYA NIPSNAP1 NMU NUDT6 OTC PAQR7 PARP16 PCLO PCSK9 PIMREG PIP PKHD1L1 PLA2G6 PLD1 PLEKHA3 POLR2J PPP1R2 PRDM4 PRG4 PRICKLE3 PRR36 PSMA8 PTRHD1
RAC2 RBPJL RCAN1 RNASEH1 RNF115 RNF167 RTL6 S100A14 SEMA4F SERPINE1 SET SH2B2 SH2D5 SHFL SLC26A11 SLC30A6 SLC35A3 SLC45A1 SPPL2B SUGCT SUMO1 SZT2 TCOF1 TCTN2 TDG
TIMP1 TMC4 TMEM231 TMEM39B TMOD2 TMPO TMSB10 TNFAIP1 TNFRSF10B TNNC2 TNNI3K TRAPPC6A TRIAP1 TSC22D2 TSPYL2 VWA5A ZCCHC10 ZNF12 ZNF362 ZNF503 ZNF888 ZSCAN26
